Set: MGS743 Murine age12wk heart DBA2J v C57BL6J GSE10744
Species: Mus musculus
Database: Enrichr library SysMyo Muscle Gene Sets
Study: GSE10744
Set type: genes differentially expressed in disease samples or models against controls
Resource: http://sys-myo.rhcloud.com/

Up-regulated or higher (192):
2200002J24Rik, 2310002L09Rik, Abracl, Acyp2, Adam17, Afg3l2, AI464131, Alad, Alas1, Ankrd1, Apmap, Apobec2, Arpp19, Asph, Atp10d, Atp1a1, Atp1b1, B3galnt2, Bag2, Bcat2, Blvra, Bmal1, Calr3, Cand2, Cavin4,
Ccnq, Cdc14b, Cdk5rap1, Chac2, Ciao2a, Cisd1, Clpx, Coa3, Comt, Coq3, Coq5, Coq9, Cox18, Cox19, Cpsf4, Cryba4, Cxadr, Cxcr4, Dbi, Dcps, Dhrs7c, Dynlt2b, Dysf, Eef1e1, Efnb3,
Egln3, Enah, Ephb1, Extl1, Fah, Fahd1, Fdx1, Fmn1, Fsd2, Glo1, Glrx, Gm11451, Gnb1, Gtf3c6, H4c9, Hacd1, Hamp2, Hcfc1r1, Hddc3, Hdhd3, Higd1a, Higd2a, Hsd11b1, Hsp25-ps1, Idh1,
Ifi202b, Ints2, Iqgap2, Itga1, Itgb1bp1, Klhl41, Klhl7, Ldhb, Lsm12, Lyrm1, Mapda, Mfsd11, Mgll, Mme, Mrap2, Mrpl19, Mrpl20, Mrpl34, Mrpl36, Mrps34, Msc, Msrb1, Msrb3, Mta1, Mtfp1,
Mtfr1l, Napepld, Ndufaf5, Nfil3, Ngrn, Nkiras1, Nmrk2, Npl, Ntmt1, Ociad2, Odc1, Oma1, P4ha1, Paip1, Pfkl, Pfn1, Pgd, Pi4kb, Pih1d1, Pisd-ps1, Pkdcc, Pla1a, Pla2g4e, Plin5, Pno1,
Rbp7, Ppil1, Ppt1, Cap1, Psme1, Psmg4, Ptges2, Ptprk, Pwwp3b, Pygl, Rad51ap1, Rbpms, Rbpms2, Rcan1, Rhobtb3, Rmdn3, Rnls, Rock2, Rom1, Rpl14, Rpl15, Rtn4r, Sae1, Sap30, Sdhaf1,
Serpina1b, Sfi1, Sgcb, Sh2d4a, Sh3bgr, Sirt3, Slc25a31, Slc25a40, Slirp, Smim48, Smurf2, Smyd1, Sparcl1, Spon2, Srl, Srsf2, Stab2, Supt16, Tbc1d23, Tecrl, Tesc, Tfrc, Thbs4, Thoc7, Tiprl,
Tmco1, Tmem144, Tmem37, Tmem51, Tmem87a, Tmem87b, Tmprss13, Tnfrsf12a, Tstd3, Tuba8, Txnip, Vcl, Wdfy1, Wdr1, Xpnpep1, Yy1, Zfp729a
